# trichostatin A-6886

Organism: Homo sapiens
Source: Harmonizome dataset CMAP Signatures of Differentially Expressed Genes for Small Molecules
Set type: small molecule perturbation
Association: gene-small molecule associations by differential expression of gene following small molecule perturbation
Measurement: gene expression by microarray

Increased expression (100):
- ABAT (4-aminobutyrate aminotransferase)
- ABHD18 (abhydrolase domain containing 18)
- ABTB2 (ankyrin repeat and BTB domain containing 2)
- ACSBG1 (acyl-CoA synthetase bubblegum family member 1)
- AGTR1 (angiotensin II receptor type 1)
- AK2 (adenylate kinase 2)
- ANGPTL4 (angiopoietin like 4)
- AP1S1 (adaptor related protein complex 1 subunit sigma 1)
- AQP3 (aquaporin 3 (Gill blood group))
- ARG2 (arginase 2)
- ATM (ATM serine/threonine kinase)
- ATP6V1A (ATPase H+ transporting V1 subunit A)
- BAMBI (BMP and activin membrane bound inhibitor)
- BMAL1 (basic helix-loop-helix ARNT like 1)
- BMERB1 (bMERB domain containing 1)
- BMP6 (bone morphogenetic protein 6)
- C8ORF60
- CA2 (carbonic anhydrase 2)
- CCN1 (cellular communication network factor 1)
- CCN2 (cellular communication network factor 2)
- CDKN1A (cyclin dependent kinase inhibitor 1A)
- CDKN2D (cyclin dependent kinase inhibitor 2D)
- CFAP69 (cilia and flagella associated protein 69)
- CHMP1B (charged multivesicular body protein 1B)
- CNN2 (calponin 2)
- CORO1A (coronin 1A)
- CPM (carboxypeptidase M)
- CRISPLD2 (cysteine rich secretory protein LCCL domain containing 2)
- CRK (CRK proto-oncogene, adaptor protein)
- CTH (cystathionine gamma-lyase)
- CXCR4 (C-X-C motif chemokine receptor 4)
- DBP (D-box binding PAR bZIP transcription factor)
- DBT (dihydrolipoamide branched chain transacylase E2)
- DENND3 (DENN domain containing 3)
- DNAJB1 (DnaJ heat shock protein family (Hsp40) member B1)
- EIF2S3 (eukaryotic translation initiation factor 2 subunit gamma)
- EPPK1 (epiplakin 1)
- F11R (F11 receptor)
- FABP4 (fatty acid binding protein 4)
- FKBP14 (FKBP prolyl isomerase 14)
- G3BP1 (G3BP stress granule assembly factor 1)
- GADD45B (growth arrest and DNA damage inducible beta)
- GINS4 (GINS complex subunit 4)
- GK (glycerol kinase)
- GLTP (glycolipid transfer protein)
- GM2A (ganglioside GM2 activator)
- GMPR (guanosine monophosphate reductase)
- GUCY1B1 (guanylate cyclase 1 soluble subunit beta 1)
- HIRA (histone cell cycle regulator)
- HMOX1 (heme oxygenase 1)
- HSPA2 (heat shock protein family A (Hsp70) member 2)
- ICAM1 (intercellular adhesion molecule 1)
- IFT22 (intraflagellar transport 22)
- INSIG1 (insulin induced gene 1)
- KCNJ2 (potassium inwardly rectifying channel subfamily J member 2)
- LDLR (low density lipoprotein receptor)
- LMCD1 (LIM and cysteine rich domains 1)
- LRRC40 (leucine rich repeat containing 40)
- MAK (male germ cell associated kinase)
- MAPT (microtubule associated protein tau)
- MMP16 (matrix metallopeptidase 16)
- NEAT1 (nuclear paraspeckle assembly transcript 1)
- NEU1 (neuraminidase 1)
- NHERF1 (NHERF family PDZ scaffold protein 1)
- OASL (2'-5'-oligoadenylate synthetase like)
- PDE4DIP (phosphodiesterase 4D interacting protein)
- PDLIM5 (PDZ and LIM domain 5)
- PIP5K1A (phosphatidylinositol-4-phosphate 5-kinase type 1 alpha)
- PLEKHB2 (pleckstrin homology domain containing B2)
- POLR2J2 (RNA polymerase II subunit J2)
- RAB11FIP1 (RAB11 family interacting protein 1)
- RAB3B (RAB3B, member RAS oncogene family)
- RAI2 (retinoic acid induced 2)
- RGL1 (ral guanine nucleotide dissociation stimulator like 1)
- RGS4 (regulator of G protein signaling 4)
- RIOK3 (RIO kinase 3)
- RNF19A (ring finger protein 19A, RBR E3 ubiquitin protein ligase)
- RPL23AP32 (ribosomal protein L23a pseudogene 32)
- SERPINI1 (serpin family I member 1)
- SOX15 (SRY-box transcription factor 15)
- STC1 (stanniocalcin 1)
- STK17B (serine/threonine kinase 17b)
- STK4 (serine/threonine kinase 4)
- SUN1 (Sad1 and UNC84 domain containing 1)
- SYT1 (synaptotagmin 1)
- SYT11 (synaptotagmin 11)
- SYTL2 (synaptotagmin like 2)
- TAOK3 (TAO kinase 3)
- TUBB2B (tubulin beta 2B class IIb)
- TUBD1 (tubulin delta 1)
- TUFT1 (tuftelin 1)
- TXNIP (thioredoxin interacting protein)
- USP2 (ubiquitin specific peptidase 2)
- WSB1 (WD repeat and SOCS box containing 1)
- YIPF5 (Yip1 domain family member 5)
- ZC3H12A (zinc finger CCCH-type containing 12A)
- ZFP36 (ZFP36 zinc finger CCCH-type)
- ZNF277 (zinc finger protein 277)
- ZNF510 (zinc finger protein 510)
- ZNF91 (zinc finger protein 91)

Decreased expression (100):
ADNP, AFAP1, AP5S1, ARHGEF5, ARSJ, BAG2, BCAR3, BHLHE41, BICRAL, CAND2, CBR3, CDC7, CLCF1, CLIP1, CTCF, CTDSP1, CYREN, DCLRE1A, DENND1B, DENND2B, DEPDC1, DHX35, E2F8, EHF, ERBIN,
FAM169A, FGD1, FJX1, FOSL1, FOXA1, FOXD1, FPGS, FST, FZD6, GRPR, HAS2, HDAC9, HGSNAT, HIRIP3, HMGA2, HMGXB4, IL7R, INHBB, INTS14, IRS1, KEAP1, KIAA0753, KMT5B, KRT15, LIF,
LMNB1, LPAR1, LRIF1, LUC7L2, MACROH2A2, MANEA, MELK, MEPCE, MGA, MKS1, MMACHC, MSL1, NACC2, NFKB1, NLRX1, NOC3L, NR2F1, NRIP1, NSMAF, PEF1, PHF11, PLAU, PLPP3, RBM23, RGS19,
RIN2, RPRD2, SERPINH1, SMAGP, SRSF4, SUV39H1, TGFB1I1, TGFB3, TLCD3A, TMA16, TRIB3, TRMT2A, TRPM2, VEGFC, VPS54, YARS2, ZBED1, ZC3H4, ZNF165, ZNF189, ZNF248, ZNF302, ZNF33B, ZNF532, ZNHIT2
